Organism: Homo sapiens
Source: Harmonizome dataset CMAP Signatures of Differentially Expressed Genes for Small Molecules
Set type: small molecule perturbation
Association: gene-small molecule associations by differential expression of gene following small molecule perturbation
Measurement: gene expression by microarray

Increased expression (99):
- CA5B (carbonic anhydrase 5B)
- ZCWPW1 (zinc finger CW-type and PWWP domain containing 1)
- RAPGEFL1 (Rap guanine nucleotide exchange factor like 1)
- KCNJ1 (potassium inwardly rectifying channel subfamily J member 1)
- PBRM1 (polybromo 1)
- SAA3P (serum amyloid A3, pseudogene)
- LTC4S (leukotriene C4 synthase)
- MGP (matrix Gla protein)
- HIC2 (HIC ZBTB transcriptional repressor 2)
- NELL2 (neural EGFL like 2)
- ZIC3 (Zic family zinc finger 3)
- TAS2R10 (taste 2 receptor member 10)
- SIGLEC8 (sialic acid binding Ig like lectin 8)
- TCF3 (transcription factor 3)
- ADCY9 (adenylate cyclase 9)
- COL8A1 (collagen type VIII alpha 1 chain)
- RFPL2 (ret finger protein like 2)
- KDM8 (lysine demethylase 8 (putative))
- PITX1 (paired like homeodomain 1)
- AFDN (afadin, adherens junction formation factor)
- TNXB (tenascin XB)
- PDGFB (platelet derived growth factor subunit B)
- LMOD1 (leiomodin 1)
- PLA2G3 (phospholipase A2 group III)
- LPAR4 (lysophosphatidic acid receptor 4)
- A4GALT (alpha 1,4-galactosyltransferase (P1PK blood group))
- TBC1D30 (TBC1 domain family member 30)
- FAM53B (family with sequence similarity 53 member B)
- CSH1 (chorionic somatomammotropin hormone 1)
- FGF1 (fibroblast growth factor 1)
- IFT70A (intraflagellar transport 70A)
- MTHFR (methylenetetrahydrofolate reductase)
- LEFTY1 (left-right determination factor 1)
- HES2 (hes family bHLH transcription factor 2)
- ZNF528 (zinc finger protein 528)
- MVB12B (multivesicular body subunit 12B)
- CASP1 (caspase 1)
- SCN2B (sodium voltage-gated channel beta subunit 2)
- PKN2 (protein kinase N2)
- RGS10 (regulator of G protein signaling 10)
- BCL2 (BCL2 apoptosis regulator)
- CRLF1 (cytokine receptor like factor 1)
- CTIF (cap binding complex dependent translation initiation factor)
- DMC1 (DNA meiotic recombinase 1)
- LRRC75B (leucine rich repeat containing 75B)
- NCR2 (natural cytotoxicity triggering receptor 2)
- PATJ (PATJ crumbs cell polarity complex component)
- PLCE1 (phospholipase C epsilon 1)
- CACNG1 (calcium voltage-gated channel auxiliary subunit gamma 1)
- ATP6AP2 (ATPase H+ transporting accessory protein 2)
- ATF7IP (activating transcription factor 7 interacting protein)
- SEMA3G (semaphorin 3G)
- SGCD (sarcoglycan delta)
- EFHC2 (EF-hand domain containing 2)
- SFTPB (surfactant protein B)
- CD82 (CD82 molecule)
- REPS1 (RALBP1 associated Eps domain containing 1)
- LRRN3 (leucine rich repeat neuronal 3)
- CTBP2 (C-terminal binding protein 2)
- FGFR2 (fibroblast growth factor receptor 2)
- STAB2 (stabilin 2)
- HECW1 (HECT, C2 and WW domain containing E3 ubiquitin protein ligase 1)
- SOX2 (SRY-box transcription factor 2)
- MAPRE3 (microtubule associated protein RP/EB family member 3)
- MCF2L (MCF.2 cell line derived transforming sequence like)
- AFF4 (ALF transcription elongation factor 4)
- ALDH6A1 (aldehyde dehydrogenase 6 family member A1)
- APOC1 (apolipoprotein C1)
- RASGRP2 (RAS guanyl releasing protein 2)
- OR1D2 (olfactory receptor family 1 subfamily D member 2)
- TNFRSF25 (TNF receptor superfamily member 25)
- ITGA7 (integrin subunit alpha 7)
- AGRP (agouti related neuropeptide)
- HBP1 (HMG-box transcription factor 1)
- GJA4 (gap junction protein alpha 4)
- MEFV (MEFV innate immunity regulator, pyrin)
- KCNG1 (potassium voltage-gated channel modifier subfamily G member 1)
- SLC10A1 (solute carrier family 10 member 1)
- CSF1 (colony stimulating factor 1)
- CSHL1 (chorionic somatomammotropin hormone like 1)
- CEACAM7 (CEA cell adhesion molecule 7)
- H2BC15 (H2B clustered histone 15)
- DHRS12 (dehydrogenase/reductase 12)
- FASLG (Fas ligand)
- HSD3B1 (hydroxy-delta-5-steroid dehydrogenase, 3 beta- and steroid delta-isomerase 1)
- CXCR2 (C-X-C motif chemokine receptor 2)
- SCN9A (sodium voltage-gated channel alpha subunit 9)
- ITGB7 (integrin subunit beta 7)
- ACVR1B (activin A receptor type 1B)
- CACNB1 (calcium voltage-gated channel auxiliary subunit beta 1)
- SPINK1 (serine peptidase inhibitor Kazal type 1)
- SARM1 (sterile alpha and TIR motif containing 1)
- RCN3 (reticulocalbin 3)
- DGCR5 (DiGeorge syndrome critical region gene 5)
- CCL21 (C-C motif chemokine ligand 21)
- IFT140 (intraflagellar transport 140)
- KCTD13 (potassium channel tetramerization domain containing 13)
- URB1 (URB1 ribosome biogenesis factor)
- PADI1 (peptidyl arginine deiminase 1)

Decreased expression (97):
ABCB8, ABT1, AKTIP, ANG, ANKRD36, APOL6, ASCC1, B4GALNT1, BCAS3, BEX1, BIRC3, CARD8, CBL, CEMIP2, CIRSR, CLSPN, CNTLN, CRADD, DLL3, DMXL1, DYNC2H1, EDIL3, ENTPD5, ERCC5, ERF,
EYA4, FBXL15, FBXO46, FKBP1B, FZD7, GMEB1, GMIP, GPD2, GRAMD4, HOOK2, IL7R, INCENP, IRAK4, IRF1, KCNN1, KMT5A, LMNB1, LOC730101, LPAR3, LRRC61, LRRK1, MBTD1, METTL16, MFHAS1, MGC12488,
MID1IP1, MMP13, MTA2, NDEL1, NLK, NOD1, NOL6, NUPR1, OGFRL1, PAFAH1B2, PAK3, PEG3, PGCKA1, PLCB3, POLR1B, PTBP2, PTGER2, PTPRE, RINT1, RNF121, RNF126P1, RPL13P5, RPL23AP32, SDC3, SESN1,
SIRAL2, SIRT2, SLC14A1, SLC35F6, SLC46A3, SOD3, SPSB1, TBC1D19, TBX19, THRAP3, TMEM132A, TNKS2, TUBA3C, VPS35L, WDR91, YEATS2, ZBTB48, ZNF136, ZNF197, ZNF215, ZNF552, ZNF701

Gene set: gliclazide-5089
